GSE189653,GSE203344 5 V 1 FLUOXETINE MOUSE
Mus musculus, Enrichr library RummaGEO DrugPerturbations 2025

Study: GSE189653, GSE203344
Set type: genes differentially expressed after treatment with a drug or compound
Resource: https://rummageo.com/

Up-regulated or higher (171):
Miga2, Ctif, Rap1gap2, Mgat3, Grin2d, Spock2, Map1a, Atn1, Asxl1, Ogdh, Nacc1, Cep170b, Tmem94, Dagla, Neurod2, Adora1, Tnxb, Sh3pxd2a, Nynrin, Cysrt1, Dgcr2, Ppp1r13b, Tbc1d16, Cluh, Plxna3,
Adra2a, Plch2, Eif4ebp2, Stim1, Hcfc1, Mast1, Rptor, Clip3, Trappc10, Tln2, Slc9a1, Caskin1, Notch3, Chst8, Lmtk2, Pigo, Pdxk, Dolk, Rims3, Farp1, Otud7a, Mta3, Pacsin1, Ankrd52, Tfe3,
Tgfbrap1, Lrp1, Cds2, Rapgef1, B4galt5, Zxdc, Nhsl3, Hcn4, Ap2a2, Camsap3, Sema3f, Gse1, Card19, Rnf157, Cic, Rcc2, Lama5, Brd2, Irgq, Arhgef18, 6430548M08Rik, Slc35e1, Plec, Upf1, Galnt9,
Kif3c, Gpr153, Sh3pxd2b, Dhx37, Stk35, Slc12a5, Lrch4, Rbm14, Prkaca, Iqsec1, Cntnap1, Prrc2b, Castor2, Slc6a11, Rbm15b, Slc6a17, Wfikkn2, Mxd4, Syt7, Paqr7, Nckipsd, Rere, Dop1b, Sf3b4, Dennd4b,
Vash1, Sidt2, Trappc9, Zfp319, Ndst1, Extl3, Ssbp3, Wnk2, Plxna1, Cmtm4, Tubb4a, Celsr2, Apba3, Gga3, Tlnrd1, Rusc1, Ahdc1, Hs6st1, Polr2m, Fgd1, Sesn2, Atg9a, Dcaf7, Brd4, Mapk8ip2,
Abcg4, Map3k9, Slc29a2, POM121C, Rab11fip5, Lrsam1, Rara, Zswim4, Rnase12, Fto, Pnma8b, Plekhb2, Pi4k2a, Bri3bp, Irf2bpl, Tsc2, Slc45a4, Gtf2i, Zswim8, Nisch, Ccnd3, Slc38a10, Ambra1, Fasn, Coro2b,
Pskh1, Ncor2, Scrib, Rab11fip4, Mapk8ip3, Syngr1, Madd, Hmgxb3, Tom1l2, Atg2a, Kif1a, Mast2, Trak1, Dpp9, Sarm1, Brsk2, Eme2, Ptpn23, Kmt2b, Sgsm1, Nt5dc3

Down-regulated or lower (1160):
Abca9 Abcd2 Abce1 Abcg2 Abhd18 Abhd5 Acadm Acadsb Acap2 Acbd5 Acer3 Acot9 Acvr2a Adam9 Adamts20 Adarb2 Adgrf4 Adhfe1 Adprm Adss2 Ago4 Aida Aifm1 Aim2 Aimp1
Akap8 Akirin1 Aldob Alg13 Alg6 Alkbh8 Alpk1 Anapc4 Ankle2 Ankra2 Ankrd10 Ankrd16 Ankrd28 Anks1b Ankub1 Anxa3 Ap1s3 Ap3m1 Ap4e1 Ap5m1 Api5 Appl1 Araf Arglu1 Arhgap18
Arhgap29 Arid1b Arid4b Arl13b Arl14ep Arl4a Armc1 Armc10 Armc8 Armcx1 Armcx3 Armcx5 Arnt Arpc2 Asah1 Asb3 Ascc3 Atad1 Atg12 Atg4a Atl1 Atp11b Atp11c Atp13a5 Atp2c1
Atp6v1d Atp8b1 Atrx Atxn3 Atxn7 Axdnd1 Azin2 B3galnt2 B3glct Bag4 Bbof1 Bbs10 Bbs12 Bbs2 Bbs4 Bbs7 Bclaf1 Bclaf3 Bet1 Bfar Bicd1 Birc2 Bivm Blzf1 Bmi1
Bms1 Bnip2 Bnip3 Bnip3l Bora Brca2 Brcc3 Brd9 Brix1 Brms1l Brwd1 Btbd1 Btbd10 Btf3l4 Bzw1 C2cd5 Cacnb2 Cadm2 Cage1 Calu Capn6 Capn7 Caprin2 Capza2 Carf
Carnmt1 Casd1 Cav2 Cbr4 Cbx1 Cbx3 Ccar1 Ccdc138 Ccdc14 Ccdc148 Ccdc171 Ccdc191 Ccdc39 Ccdc47 Ccdc50 Ccdc62 Ccdc66 Ccdc73 Ccdc77 Ccdc82 Ccdc85a Ccl25 Ccna2 Ccnc Ccnl1
Ccnt2 Ccnyl1 Ccp110 Cct4 Cct8 Cd226 Cd2ap Cd46 Cd53 Cd55 Cd84 Cdc14a Cdc40 Cdc50a Cdc7 Cdh19 Cdk8 Cdkl3 Cdkn2aip Cebpz Cenpc1 Cep128 Cep135 Cep15 Cep290
Cep295 Cep41 Cep44 Cep57 Cep63 Cep70 Cep83 Cep85l Cept1 Cers4 Cfap418 Cfap43 Cfap44 Cfap69 Cfap96 Cfdp1 Cfh Chm Chordc1 Chuk Cirsr Cisd2 Clk1 Clk4 Clpx
Clvs2 Clxn Cmpk2 Cnbp Cnot2 Cnot4 Cnot7 Cntln Cntrl Col11a1 Col19a1 Colec12 Commd8 Copb1 Cplane1 Cpsf6 Crebrf Crk Crnkl1 Crot Cryzl1 Csgalnact2 Csmd3 Cspp1 Cstf2
Cstf3 Scp2 Ctnnal1 Ctso Ctss Cttnbp2 Cul2 Cul4b Cul5 Cwc22 Cwf19l2 Cxadr Cyp7b1 Cyrib Czib Dbt Dcaf13 Dcaf17 Dclre1a Dclre1c Dcun1d1 Dcun1d4 Dcun1d5 Ddias Ddx1
Ddx20 Ddx3x Ddx46 Ddx5 Ddx50 Ddx59 Dek Dennd10 Dhfr Dhx15 Dhx36 Dhx40 Dhx57 Dimt1 Dis3 Dlg1 Dmtf1 Dnai4 Dnaja1 Dnaja2 Dnajc10 Dnajc2 Dnajc7 Dnhd1 Dock10
Donson Dph5 Dph6 Dpp10 Dpy19l1 Dpy19l4 Dram2 Dse Dusp11 Dync1i2 Dync2i1 DYNLT2 Dzip1 Dzip3 E2f5 Eapp Ebag9 Edil3 Eif1ax Eif2a Eif2s1 Eif3j1 Eif4b Eif4e Elmod1
Elmod2 Eml4 Eml5 Eml6 Emsy Enox1 Eny2 Eogt Ercc6 Ercc6l2 Ergic2 Eri2 Erlec1 Etfrf1 Evi2a Evi5 Ewsr1 Exoc1 Exoc5 Exoc6 Exosc9 Ezh2 Fam135a Fam184a Fam184b
Fam228a Fam228b Fam50a Fam76b Fancl Fancm Far1 Far2 Farsb Fastkd2 Fbxl3 Fbxl5 Fbxo8 Fbxw7 Fcho2 Fev Fgfr1op2 Flvcr1 Fmr1 Fnbp1l Fnbp4 Fnip1 Fpgt Fra10ac1 Frmd3
Fsd1l Fubp1 Fus Fut9 Fyb2 Fyttd1 G2e3 G3bp2 Gabpa Gabrg1 Gabrg2 Gbe1 Gca Gcfc2 Gcnt4 Gdap1 Ggnbp2 Ggps1 Ghrl Gkap1 Glmn Glt8d1 Gmcl1 Gmfb Gmpr2
Gnai3 Gng2 Gnl2 Gnl3 Gnpda2 Golm2 Golph3l Gpc5 Gpcpd1 Gpm6a Gpm6b Gpr155 Gpr85 Gprasp1 Gprasp3 Gria2 Grik2 Grm3 Gtf3c3 Gtf3c6 Gtpbp4 Gtpbp8 Gucy1b1 Guf1 Hace1
Hapln1 Haus6 Hbp1 Hccs Hdac2 Hdgfl3 Hdx Hells Herc4 Herc6 Hhip Hibch Higd1a Hltf Hmgcll1 Hmgcs1 Hmgn3 Hnrnpa1 Hnrnpa2b1 Hnrnpdl Hnrnph1 Hnrnph2 Hnrnph3 Hnrnpk Hnrnpll
Hnrnpm Hnrnpr Hnrnpu Hook1 Hpgd Hps3 Hs6st2 Hsf2 Hsp90aa1 Hsp90b1 Htatsf1 Hyls1 Ica1l Ice2 Idh1 Ier3ip1 Ifit2 Ift56 Ift57 Ift70b Ift81 Ift88 Igf1 Il13ra1 Il1rap
Il1rapl1 Ilf2 Impa1 Insig2 Ints10 Ints13 Ints2 Ints6l Ipo11 Iqcb1 Itfg1 Itm2a Itsn2 Ivns1abp Iws1 Jade3 Jak2 Jkamp Jrkl Katna1 Kbtbd7 Kcnab1 Kctd16 Kdm1b KIAA0408
Kif15 Kif20b Kif3a Kifap3 Klf6 Klhl12 Klhl13 Klhl23 Klhl24 Klhl28 Klhl7 Kpna4 Krit1 Krr1 Ktn1 L2hgdh Larp7 Las1l Lca5 Dld Lekr1 Letm2 Lgi1 Limch1 Lims1
Lin54 Lnpk Lrch2 Lrrc39 Lrrc57 Lrrcc1 Lrrn3 Lrrtm3 Ltv1 Luc7l2 Luc7l3 Lztfl1 Magee2 Malt1 Man1a2 Maoa Map3k7 Map4k5 Map9 Mapk8 Marchf7 Mars2 Matr3 Mbd4 Mbip
Mblac2 Mbnl2 Mbtd1 Mbtps2 Mctp1 Mdm4 Memo1 Hgf Metap2 Mfap3l Mfsd8 Mgat4c Mier1 Mier3 Mindy3 Mis12 Mkx Mlh3 Mllt3 Mmaa Atr Mmgt1 Mmp16 Mmut Mob4
Morc3 Morf4l2 Mospd2 Mphosph9 Mr1 Mrpl50 Msantd4 Msh3 Msrb3 Mtcp1 Mtdh Mterf3 Mterf4 Mtf2 Mtif2 Mtmr1 Mtmr6 Mtrex Mtx2 Muc3a Myef2 Myh15 Mysm1 N4bp2 Nabp1
Nae1 Nampt Nap1l1 Nap1l2 Nars2 Nasp Ncapg2 Ncbp2 Ncoa4 Ndufaf4 Ndufaf7 Ndufs1 Negr1 Nek1 Nek4 Nemf Neto2 Nfxl1 Nfyb Ngly1 Nifk Nipa2 Nkapd1 Nkiras1 Nktr
Nlrc3 Nmd3 Nmt2 Noazfp Noc3l Nol11 Nphp3 Npm1 Npr3 Nr1d2 Nr3c1 Nrbp2 Nrdc Nsun3 Nsun6 Nsun7 Nt5dc1 Nudcd1 Nudcd2 Nudt7 Nup54 Nvl Nxt2 Odf2l Ofd1
Ogfrl1 Ogt Ophn1 Orc2 Orc4 Osbpl8 Osgepl1 Ostm1 Ostn Otud4 Ovgp1 Papola Papolg Papss2 Pard3 Parp2 Parp8 Parp9 Pcdh11x Pcdh15 Pcgf6 Pcmtd1 Pcmtd2 Pcnp Pde7a
Pdia3 Pdp1 Pds5a Peli1 Pex13 Pex3 Pex5l Pex7 Pfkfb2 Pgap1 Pgm3 Phf10 Phf14 Phf20l1 Phkb Phospho2 Phtf2 Pigh Pigl Pik3c2a Pik3cg Pja2 Pkia Pkn1 Pkp2
Plaa Plaat1 Plag1 Plek Plekha1 Plekhf2 Plk4 Pnisr Pnn Pnpla8 Pnpt1 Pnrc2 Poglut2 Polq Polr3f Polr3k Pon2 Pot1a Ppfibp1 Ppid Ppil4 Ppp1cb Ppp1r12a Ppp2r2b Ppp3cc
Ppp4r3b Ppp4r4 Ppp6c Ppwd1 Prc1 Prdm5 Prelid3b Pkd2 Prkdc Prkn Prmt9 Pros1 Prpf18 Prpf3 Prpf38b Prpf39 Prpf40a Prpf4b Prrg4 Psip1 Psma1 Psme4 Ptbp2 Ptbp3 Ptcd3
Ptk2 Ptn Ptpn12 Ptpn2 Ptprc Ptprd Pum3 Purg Pus10 Pus3 Pwwp2a Pyroxd1 Qpct Qtrt2 R3hdm1 Rab11fip2 Rab18 Rab27b Rab2a Rab39b Rab5a Rabgap1l Rabggtb RABL2B Rad17
Rala Rap1b Rap2c Rars1 Rars2 Rasa2 Rbak Rbbp6 Rbbp7 Rbbp8 Rbbp9 Rbm12b1 Rbm18 Rbm25 Rbm26 Rbm28 Rbm39 Rbm48 Rbm5 Rbm6 Rbm7 Rbms1 Recql Relch Rev1
Rgs5 Rgs7 Riok1 Riok2 Riok3 Rlf Rlig1 Rmdn1 Rmdn2 Rmnd1 Rnf103 Rnf13 Rnf138 Rnf139 Rnf141 Rnf149 Rnf170 Rnf20 Rnf217 Rnf32 Rnft1 Rnmt Rnpc3 Rock1 Rpap2
Rpe Rpgr Rpl5 Rprd1a Rps6ka3 Rps6ka5 Rps6ka6 Rrp15 Rsbn1 Rsbn1l Rsrc1 Rtn4 Rufy2 Rwdd3 Ryr3 Samd15 Sanbr Scai Sclt1 Scml2 Scoc Scrn3 Sdc2 Sdccag8 Sec22b
Senp7 Senp8 Septin2 Septin7 Serac1 Serinc1 Serinc3 Serpini1 Set Wbp4 Sf3b1 Sfpq Sfxn4 Sgcb Sgk3 Sh3bgrl Sh3kbp1 Shcbp1l SIAH1 Sike1 Simc1 Sir2l1 Sirt1 Ska2 Skic8
Skp1 Skp2 Slc16a4 Slc16a7 Slc19a3 Slc24a5 Slc25a27 Slc25a32 Slc25a40 Slc25a46 Slc30a4 Slc30a5 Slc33a1 Slc35a1 Slc35a3 Slc35a5 Slc35b3 Slc35f1 Slc35f5 Slc39a10 Slc40a1 Slc4a10 Slc6a15 Slc71a2 Slco4c1
Slf1 Slf2 Sltm Slx4ip Smarca1 Smarcad1 Smc5 Smco3 Smu1 Snap23 Snapc3 Snrnp48 Sntg1 Snx10 Snx14 Snx16 Snx2 Snx4 Snx5 Socs2 Sox5 Sp3 Spaca6 Spata1 Spata7
Spice1 Spock3 Sppl2a Spryd7 Sptssa Srek1 Srek1ip1 Srrm1 Srsf1 Srsf10 Srsf11 Srsf3 Srsf5 Srsf7 Ss18 Ssr3 St7l St8sia3 St8sia4 Stag2 Stam Stam2 Steep1 Strap Strbp
Stx12 Stx16 Stx17 Stxbp6 Styx Sucla2 Sugt1 Supt20 Suv39h2 Syap1 Sycp2 Syncrip Sytl2 Taf15 Taf1b Taf9b Tafazzin Tank Tardbp Tasor Tasor2 Tatdn1 Tatdn3 Tbc1d15 Tbc1d19
Tbc1d23 Tbc1d32 Tbce Tbk1 Tbp Tcea1 Tceal5 Tcerg1 Tcf7l2 Tcp1 Tdrd3 Tefm Tent2 Tet2 Tex10 Tex9 Tfb2m Tfrc Tgfbr1 Thap2 Thnsl1 Thoc1 Thoc2 Thumpd3 Tia1
Tial1 Tigd2 Timcc Timm21 Tiparp Tiprl Tlk1 Tlr7 Tm6sf1 Tmed5 Tmed7 Tmeff1 Tmem100 Tmem126b Tmem161b Tmem167 Tmem168 Tmem169 Tmem184c Tmem209 Tmem33 Tmem35b Tmem67 Tmem68 Tmem87a
Tmod3 Tmx3 Tnik Tomm70a Tpgs2 Tpp1 Tra2a Tra2b Trappc13 Trdmt1 Trim23 Trim68 Trip4 Trmt13 Trnt1 Trp53inp1 Trpc6 Trpm7 Tsga10 Ttc14 Ttc33 Ttc8 Tubgcp5 Txlng Txndc9
Uap1 Uba3 Uba5 Ube2d3 Ube2g1 Ube2n Ube2q2 Ube2w Ube3a Ubn2 Ubxn2b Ufd1 Ufl1 Ufsp2 Ugdh Uggt2 Ugp2 Uhrf2 Uimc1 Ulk2 Unc13b Unc50 Upf3b Uprt Uri1
Usp1 Usp14 Usp16 Usp33 Usp40 Usp48 Utp11 Utp14a Utp18 Uvssa Vezt Vps35 Vps36 Vps37a Vps4b Vps50 Vps54 Vstm2a Wdr12 Wdr19 Wdr3 Wdr35 Wdr36 Wdr37 Wdr43
Wdr44 Wdr75 Wls Wsb1 Xpo1 Xrcc4 Xrn2 YAE1 Yeats2 Yipf4 Yipf5 Yme1l1 Ythdc2 Ythdf3 Ywhaq Zbtb1 Zbtb33 Zbtb35 Zc2hc1a Zc3h11a Zc3h14 Zc3h7a Zc4h2 Zcchc7 Zcchc9
Zdhhc13 Zdhhc17 Zdhhc20 Zdhhc21 Zeb1 Zfand1 Zfand4 Zfand5 Zfc3h1 Zfp14 Zfp146 Zfp182 Zfp2 Zfp207 Zfp280c Zfp280d Zfp318 Zfp322a Zfp326 Zfp329 Zfp367 Zfp37 Zfp445 Zfp488 Zfp518a
Zfp608 Zfp62 Zfp638 Zfp639 Zfp641 Zfp654 Zfp667 Zfp711 Zfp770 Zfx Zfyve16 Zgrf1 Zkscan2 Zmat1 Zmym1 Zmym2 Zmym6 ZNF184 ZNF25 ZNF292 ZNF317 ZNF35 ZNF582 ZNF606 ZNF660
ZNG1A Zranb2 Zrsr2 Zscan18 Zscan21 Zscan26 Zscan30 Zup1 Zwilch Zzz3
